# LJP006 MCF10A 3H-mitoxantrone-1.11

Organism: Homo sapiens
Source: Enrichr library LINCS L1000 Chem Pert
Set type: genes differentially expressed after treatment with a drug or compound
Resource: https://clue.io/

Up-regulated or higher (52):
ADM, AEBP1, ALOX5AP, ATP1B1, BTG2, BTG3, CCL20, CD24, CD69, CDH1, CDKN1A, CEACAM6, CEACAM7, CH25H, CHST2, CXCL1, CXCL2, CXCL3, CXCL8, CXCR4, EGR1, ETS2, FAS, G0S2, GDF15,
GPATCH8, GPNMB, GPX3, H1-2, H3-3B, ICAM1, IGHD, IL1A, IL1B, IL6ST, NAT1, NEFL, NID2, NPTX2, ODC1, PEX11A, PIR, PMAIP1, PNKP, PPP1R3C, QPCT, SESN1, SMC1A, SNAP25, STMN2,
STXBP1, TNFAIP3

Down-regulated or lower (63):
ABLIM1 APEX1 ARID4B ASPM AURKA AZGP1 BCL6 BID C6orf62 CA2 CEBPB CLDN8 CLU COL3A1 CST3 CYBRD1 DDIT4 DHCR24 DKK1 EGFR FOS GABRP HAT1 HLA-DQA1 HLA-DQB1
HOXA5 ID1 ITFG1 ITPRID2 JADE2 KIF14 KIF20A KLK5 KRT23 LGALS2 LMO2 MACF1 MAPKAPK3 MGP MMP7 MT1F MT1H MT1X MYBL1 MYC NDC80 NFIL3 OXA1L PROM1 PTPRO
QDPR RARRES1 SCD SERPINA1 SFRP1 SLC6A14 SLC6A8 SOX9 SPR TCF7L2 TFPI TM4SF1 VEGFA
